E2F1 KD HUMAN GSE50588 CREEDSID GENE 2781 UP
Homo sapiens, ChEA3 benchmark signatures

Content: genes that go up after a single transcription factor is knocked out, knocked down or overexpressed (GEO study)

Genes (296):
EIF6, RABGAP1, PCSK7, ADGRG5, SNHG9, PRDX5, MYH9, GOLIM4, UBL5, CRB3, GPR137B, ZC3H8, FUBP3, REXO2, ZC3HAV1, TMEM165, PIGX, MADD, IQGAP3, CEP135, ADGRB1, SLC8A3, MINPP1, PIGS, AP3D1,
DDX21, USF2, PAPOLA, PEX13, IL7R, BRI3BP, RAB21, UBE3C, MBNL2, RWDD3, DNAJB9, SORBS3, FCRL4, SLC18B1, GOLPH3L, ADH5, BAG4, MRPL42, LRRC74BNL, PAK2, YAE1, EP400, USP21, EEF2, SACS,
LCLAT1, BEND4, EP300, POLR3E, CR2, PCNT, POLR3A, EIF4G1, INTS11, ANKRD27, EZR-AS1, DVL2, LRRFIP2, SLC25A22, ABRACL, ARMC6, NMRK1, NPM3, MIS18A, PLAGL2, PLA2G4A, PCLAF, TTI1, NDUFAF6, MTLN,
SS18L1, GALC, GOLGA3, KAT6A, AKAP8, SUSD6, ERH, H2BC9, CEP89, HELZ, ERLIN2, STIM2, ID2-AS1, PCF11, MTMR4, MBIP, PTRHD1, POLR2A, SIVA1, RRP12, RAB5A, FTSJ3, PIR, BCL2L12, DOHH,
NAPA, FOXD2-AS1, XPO1, TCTN3, DOLK, MAP2K2, MRGBP, ZNF282, CPT2, MIR877, RTL8C, HDHD2, RPL36, GRM8, PLSCR4, FBXW5, BCAP31, GSX2, CCDC51, BLOC1S4, RERE, MIDEAS, MFSD12, EFCAB14, ATP11C,
LTBP4, DOCK10, TNIP1, SCRIB, TXNDC9, NEMP2, ODC1, NAA60, SEC16A, UGP2, KIF21B, MUS81, CHCHD5, TRMT1L, CNTNAP1, UBALD1, STXBP2, SPEN, DNAJB12, SLC12A2-DT, EID2, EBLN2, FAM217B, ATXN7L3, MRPS18A,
MAP3K14, FBXO8, XPO5, MARCHF2, EEF1A1, TMEM207, HCFC1, FNDC3A, PRKDC, PPP6R1, PLPBP, SHF, IGF2R, SMAD3, SRI, FEM1C, APH1A, CMPK1, SYNE2, RBM25, VGLL4, SHKBP1, UNC119, DRG2, TNFSF9,
FABP4, ZDHHC14, NEK7, SLC25A45, ATXN1L, ENG, SDHAF3, TRIP13, SH3BP2, ATG9A, ELMOD3, MFSD1, PEX6, IPCEF1, SELENOM, UBXN4, PDSS2, PLOD3, HOOK1, TMEM259, GRAMD2B, TRRAP, SEMA4B, ACD, TSLP,
ZFPM1, RAB1A, CLN5, MIEN1, TFE3, PURB, OBI1, FZD1, ELAC2, SC5D, IDO2, RPS6KB1, GPR65, NFKBID, MTFMT, CYFIP2, IRX1, STK3, GRPEL2, SETD1A, DPP7, DOCK8, PHF12, P2RX7, PFAS,
GLS, UBE4A, RBFA, GAPT, DUS1L, CLPTM1, CCPG1, HOXB6, HIP1R, SFPQ, PPRC1, ECHS1, ITGAE, CDK10, IRF4, FRMD4A, JADE2, CFAP97, RPRD2, CCDC102A, RPS6, SREBF2, EHD4, ANKRD17, SEC24D,
MAPK7, NOTCH1, CHMP4B, PI15, ZNF789, MIR345, NETO2, DDN, RNF10, FGF18, DPH6, KCNK1, DPP4, TM2D3, MT1F, NUP210, TCP1, MYADM, CCHCR1, MAN2B2, FBRS, NR3C1, SLC19A1, IREB2, MTPN,
LRWD1, KLHL7, PNISR, CDK17, SASH1, HEBP2, SLC35A4, ARV1, UBE2K, SLC25A16, BIK, PDIK1L, AP2M1, JUP, CCT3, R3HCC1, RANGAP1, GTF3C2, ZNF614, AP1B1, NSUN3
